Organism: Homo sapiens
Source: Harmonizome dataset LINCS L1000 CMAP Signatures of Differentially Expressed Genes for Small Molecules
Set type: small molecule perturbation
Association: gene-small molecule associations by differential expression of gene following small molecule perturbation
Measurement: gene expression by L1000 assay

Increased expression (38):
1060P11.3 ALDOC ATP1B1 CCND1 CD59 CD9 CDKN1A CLEC2B CLIC4 CYRIA DDIT4 DUSP14 EPB41L2 EZH2 FABP4 FERMT2 HSPA13 KLHL7 LAPTM4A LTF MAP3K7CL MT1X OSBPL8 PFKFB3 PFN2
PLK1 PTN RAC1 RYBP SCGB1D2 SEPTIN7 SERTAD2 SPARC STMN1 TSC22D3 TXNIP USP1 VTCN1

Decreased expression (63):
ABCB6, ABCC3, AHCY, AKR1C1, ANKRD10, ANKRD36B, ATIC, ATP5MC1, ATP5MC2, ATR, BDH1, C1QBP, CARS2, CHMP4A, CLDN10, COA3, COMT, DNPH1, EPRS1, FJX1, FXYD3, GART, HSPD1, IMPDH2, KCTD12,
KRT18, LAMA3, MANSC1, MRPL12, MRPL24, MTA1, MTHFD1, MYC, N4BP2L2, NDUFAF3, NHP2, NIPSNAP1, NME1, NOP16, OAS2, PGC, PMS1, PPIF, PPP2R3C, PRKDC, PTGIS, PUS7, RFX5, RRS1, RSL1D1,
RUVBL1, RXYLT1, SKIC2, SRM, SRSF7, TAF1D, TGM2, TIMM8B, TOM1L1, TRIM16, TRIP6, UBE3C, ZNF544

Set: BRD-K84203638_4-[(1-methyl-2-oxo-1,2-dihydroquinolin-4-yl)oxy]-N-(4-methylpyridin-2-yl)butanamide_VCAP_24.0_h_10.0_um
